Gene set: BRD-A02481876_Importazole_JHUEM2_6.0_h_60.0_um
Species: Homo sapiens
Database: Harmonizome dataset LINCS L1000 CMAP Signatures of Differentially Expressed Genes for Small Molecules
Set type: small molecule perturbation
Association: gene-small molecule associations by differential expression of gene following small molecule perturbation
Measurement: gene expression by L1000 assay

Increased expression (114):
- 1060P11.3
- ADH1B (alcohol dehydrogenase 1B (class I), beta polypeptide)
- AGTR1 (angiotensin II receptor type 1)
- AMIGO2 (adhesion molecule with Ig like domain 2)
- AREG (amphiregulin)
- ASS1 (argininosuccinate synthase 1)
- ATF3 (activating transcription factor 3)
- BBOX1 (gamma-butyrobetaine hydroxylase 1)
- BEX4 (brain expressed X-linked 4)
- BHLHE41 (basic helix-loop-helix family member e41)
- BLNK (B cell linker)
- BTG3 (BTG anti-proliferation factor 3)
- C1QA (complement C1q A chain)
- C1QB (complement C1q B chain)
- CD163 (CD163 molecule)
- CD44 (CD44 molecule (IN blood group))
- CD52 (CD52 molecule)
- CDKN1B (cyclin dependent kinase inhibitor 1B)
- CHAC1 (ChaC glutathione specific gamma-glutamylcyclotransferase 1)
- CHI3L1 (chitinase 3 like 1)
- CILP (cartilage intermediate layer protein)
- COL11A1 (collagen type XI alpha 1 chain)
- CRABP2 (cellular retinoic acid binding protein 2)
- CXCL10 (C-X-C motif chemokine ligand 10)
- CXCL12 (C-X-C motif chemokine ligand 12)
- CYP51A1 (cytochrome P450 family 51 subfamily A member 1)
- CYTIP (cytohesin 1 interacting protein)
- DCN (decorin)
- DDIT3 (DNA damage inducible transcript 3)
- DDIT4 (DNA damage inducible transcript 4)
- DDX60 (DExD/H-box helicase 60)
- DERL1 (derlin 1)
- DNAJC15 (DnaJ heat shock protein family (Hsp40) member C15)
- FCGR2B (Fc gamma receptor IIb)
- FEZ1 (fasciculation and elongation protein zeta 1)
- FHL1 (four and a half LIM domains 1)
- FOS (Fos proto-oncogene, AP-1 transcription factor subunit)
- FSD1 (fibronectin type III and SPRY domain containing 1)
- FXYD6 (FXYD domain containing ion transport regulator 6)
- GADD45B (growth arrest and DNA damage inducible beta)
- GAS1 (growth arrest specific 1)
- GNLY (granulysin)
- GZMB (granzyme B)
- H1-2 (H1.2 linker histone, cluster member)
- H2AC6 (H2A clustered histone 6)
- HERC6 (HECT and RLD domain containing E3 ubiquitin protein ligase family member 6)
- HERPUD1 (homocysteine inducible ER protein with ubiquitin like domain 1)
- HLA-DQA1 (major histocompatibility complex, class II, DQ alpha 1)
- HLA-DQB1 (major histocompatibility complex, class II, DQ beta 1)
- HMOX1 (heme oxygenase 1)
- HOPX (HOP homeobox)
- HSPA6 (heat shock protein family A (Hsp70) member 6)
- IER5 (immediate early response 5)
- IFI27 (interferon alpha inducible protein 27)
- IFI44 (interferon induced protein 44)
- IFI6 (interferon alpha inducible protein 6)
- IFIT1 (interferon induced protein with tetratricopeptide repeats 1)
- IFRD1 (interferon related developmental regulator 1)
- IGHM (immunoglobulin heavy constant mu)
- IGKC (immunoglobulin kappa constant)
- IGKV1-5 (immunoglobulin kappa variable 1-5)
- IGL (immunoglobulin lambda locus)
- IL10RA (interleukin 10 receptor subunit alpha)
- ISG15 (ISG15 ubiquitin like modifier)
- JAM2 (junctional adhesion molecule 2)
- JCHAIN (joining chain of multimeric IgA and IgM)
- JUN (Jun proto-oncogene, AP-1 transcription factor subunit)
- KRT14 (keratin 14)
- LRRC15 (leucine rich repeat containing 15)
- LYZ (lysozyme)
- MAF (MAF bZIP transcription factor)
- MAFF (MAF bZIP transcription factor F)
- MFAP5 (microfibril associated protein 5)
- MSLN (mesothelin)
- MUC16 (mucin 16, cell surface associated)
- NR4A2 (nuclear receptor subfamily 4 group A member 2)
- OAS1 (2'-5'-oligoadenylate synthetase 1)
- OASL (2'-5'-oligoadenylate synthetase like)
- PARP2 (poly(ADP-ribose) polymerase 2)
- PCCB (propionyl-CoA carboxylase subunit beta)
- PCK1 (phosphoenolpyruvate carboxykinase 1)
- PDE2A (phosphodiesterase 2A)
- PDGFRA (platelet derived growth factor receptor alpha)
- PLAAT4 (phospholipase A and acyltransferase 4)
- PLAU (plasminogen activator, urokinase)
- POLR2K (RNA polymerase II, I and III subunit K)
- PTN (pleiotrophin)
- RARRES2 (retinoic acid receptor responder 2)
- RGCC (regulator of cell cycle)
- RNASE1 (ribonuclease A family member 1, pancreatic)
- RSAD2 (radical S-adenosyl methionine domain containing 2)
- S100A8 (S100 calcium binding protein A8)
- S100A9 (S100 calcium binding protein A9)
- SERPINA5 (serpin family A member 5)
- SFRP1 (secreted frizzled related protein 1)
- SGK1 (serum/glucocorticoid regulated kinase 1)
- SIK1 (salt inducible kinase 1)
- SSPN (sarcospan)
- STC2 (stanniocalcin 2)
- SUV39H1 (SUV39H1 histone lysine methyltransferase)
- TFAP2A (transcription factor AP-2 alpha)
- THY1 (Thy-1 cell surface antigen)
- TRDV3 (T cell receptor delta variable 3)
- TRIB3 (tribbles pseudokinase 3)
- TSC22D3 (TSC22 domain family member 3)
- TUFT1 (tuftelin 1)
- TYROBP (transmembrane immune signaling adaptor TYROBP)
- VSIG4 (V-set and immunoglobulin domain containing 4)
- VTCN1 (V-set domain containing T cell activation inhibitor 1)
- WT1 (WT1 transcription factor)
- XBP1 (X-box binding protein 1)
- XIST (X inactive specific transcript)
- ZNF165 (zinc finger protein 165)
- ZNF331 (zinc finger protein 331)

Decreased expression (75):
- ABHD2 (abhydrolase domain containing 2, acylglycerol lipase)
- AFF1 (ALF transcription elongation factor 1)
- AGT (angiotensinogen)
- AKR1B10 (aldo-keto reductase family 1 member B10)
- ALCAM (activated leukocyte cell adhesion molecule)
- ALDH1A1 (aldehyde dehydrogenase 1 family member A1)
- ARID4B (AT-rich interaction domain 4B)
- ASCL1 (achaete-scute family bHLH transcription factor 1)
- ATP2B4 (ATPase plasma membrane Ca2+ transporting 4)
- BAG2 (BAG cochaperone 2)
- CALCA (calcitonin related polypeptide alpha)
- CCNA2 (cyclin A2)
- CCNF (cyclin F)
- CLDN18 (claudin 18)
- CLTC (clathrin heavy chain)
- CTSH (cathepsin H)
- CXCL5 (C-X-C motif chemokine ligand 5)
- DDX17 (DEAD-box helicase 17)
- DDX3Y (DEAD-box helicase 3 Y-linked)
- DICER1 (dicer 1, ribonuclease III)
- DST (dystonin)
- DYNC1H1 (dynein cytoplasmic 1 heavy chain 1)
- DYNC1I1 (dynein cytoplasmic 1 intermediate chain 1)
- ECI2 (enoyl-CoA delta isomerase 2)
- EMP2 (epithelial membrane protein 2)
- ENPP2 (ectonucleotide pyrophosphatase/phosphodiesterase 2)
- FABP5 (fatty acid binding protein 5)
- FADS1 (fatty acid desaturase 1)
- FADS2 (fatty acid desaturase 2)
- FGF13 (fibroblast growth factor 13)
- FRY (FRY microtubule binding protein)
- GALNT12 (polypeptide N-acetylgalactosaminyltransferase 12)
- GALNT7 (polypeptide N-acetylgalactosaminyltransferase 7)
- HMG20B (high mobility group 20B)
- HNRNPA2B1 (heterogeneous nuclear ribonucleoprotein A2/B1)
- HOXC6 (homeobox C6)
- HSPA8 (heat shock protein family A (Hsp70) member 8)
- IDH1 (isocitrate dehydrogenase (NADP(+)) 1)
- IMPA2 (inositol monophosphatase 2)
- ITGA6 (integrin subunit alpha 6)
- JARID2 (jumonji and AT-rich interaction domain containing 2)
- KIF5B (kinesin family member 5B)
- KMT5B (lysine methyltransferase 5B)
- LAMC1 (laminin subunit gamma 1)
- LBR (lamin B receptor)
- LONP2 (lon peptidase 2, peroxisomal)
- LPP (LIM domain containing preferred translocation partner in lipoma)
- LRBA (LPS responsive beige-like anchor protein)
- LTBP1 (latent transforming growth factor beta binding protein 1)
- MED1 (mediator complex subunit 1)
- MEGF9 (multiple EGF like domains 9)
- MSX1 (msh homeobox 1)
- MTCL1 (microtubule crosslinking factor 1)
- NQO1 (NAD(P)H quinone dehydrogenase 1)
- NTS (neurotensin)
- PIR (pirin)
- PLAC8 (placenta associated 8)
- POLG2 (DNA polymerase gamma 2, accessory subunit)
- PRKAR1A (protein kinase cAMP-dependent type I regulatory subunit alpha)
- PRORP (protein only RNase P catalytic subunit)
- PTCH1 (patched 1)
- REV3L (REV3 like, DNA directed polymerase zeta catalytic subunit)
- RUFY3 (RUN and FYVE domain containing 3)
- SERPINA1 (serpin family A member 1)
- SETD5 (SET domain containing 5)
- SFN (stratifin)
- SLC26A2 (solute carrier family 26 member 2)
- SLC7A11 (solute carrier family 7 member 11)
- SORD (sorbitol dehydrogenase)
- SPTSSA (serine palmitoyltransferase small subunit A)
- SVIL (supervillin)
- TFF3 (trefoil factor 3)
- TLR4 (toll like receptor 4)
- TM9SF3 (transmembrane 9 superfamily member 3)
- VCL (vinculin)
